Organism: Homo sapiens
Source: Enrichr library LINCS L1000 Chem Pert
Set type: genes differentially expressed after treatment with a drug or compound
Resource: https://clue.io/

Up-regulated or higher (103):
- ABI2 (abl interactor 2)
- ARID5B (AT-rich interaction domain 5B)
- ERG28 (ergosterol biosynthesis 28 homolog)
- HDGFL3 (HDGF like 3)
- GNRHR (gonadotropin releasing hormone receptor)
- NXT1 (nuclear transport factor 2 like export factor 1)
- PLXDC1 (plexin domain containing 1)
- AKAP1 (A-kinase anchoring protein 1)
- XK (X-linked Kx blood group antigen, Kell and VPS13A binding protein)
- CALU (calumenin)
- GRIK1 (glutamate ionotropic receptor kainate type subunit 1)
- C5 (complement C5)
- DCAF11 (DDB1 and CUL4 associated factor 11)
- TRIM13 (tripartite motif containing 13)
- EYA2 (EYA transcriptional coactivator and phosphatase 2)
- BNIP3 (BCL2 interacting protein 3)
- ADCYAP1 (adenylate cyclase activating polypeptide 1)
- NDN (necdin, MAGE family member)
- ATP2C1 (ATPase secretory pathway Ca2+ transporting 1)
- ATP6V0E1 (ATPase H+ transporting V0 subunit e1)
- INVS (inversin)
- SMYD3 (SET and MYND domain containing 3)
- PPIA (peptidylprolyl isomerase A)
- ADAMTS13 (ADAM metallopeptidase with thrombospondin type 1 motif 13)
- MARK1 (microtubule affinity regulating kinase 1)
- IL17RC (interleukin 17 receptor C)
- EDNRA (endothelin receptor type A)
- AURKA (aurora kinase A)
- ARFIP1 (ARF interacting protein 1)
- PRCP (prolylcarboxypeptidase)
- KERA (keratocan)
- COPZ2 (coat protein complex I subunit zeta 2)
- ELN (elastin)
- SOX11 (SRY-box transcription factor 11)
- CIB2 (calcium and integrin binding family member 2)
- TGFBR2 (transforming growth factor beta receptor 2)
- GRM5 (glutamate metabotropic receptor 5)
- C11orf71 (chromosome 11 open reading frame 71)
- PKLR (pyruvate kinase L/R)
- CFH (complement factor H)
- CPNE6 (copine 6)
- REEP4 (receptor accessory protein 4)
- HAB1
- GBE1 (1,4-alpha-glucan branching enzyme 1)
- DDB2 (damage specific DNA binding protein 2)
- ID4 (inhibitor of DNA binding 4)
- ZNF287 (zinc finger protein 287)
- RNF34 (ring finger protein 34)
- PIK3R3 (phosphoinositide-3-kinase regulatory subunit 3)
- NPEPL1 (aminopeptidase like 1)
- APOBEC3A (apolipoprotein B mRNA editing enzyme catalytic subunit 3A)
- PLP1 (proteolipid protein 1)
- PLXNA1 (plexin A1)
- ALDH18A1 (aldehyde dehydrogenase 18 family member A1)
- PPFIBP2 (PPFIB scaffold protein 2)
- RPL21 (ribosomal protein L21)
- SSTR3 (somatostatin receptor 3)
- SIKE1 (suppressor of IKBKE 1)
- ERC2 (ELKS/RAB6-interacting/CAST family member 2)
- SNAPC5 (small nuclear RNA activating complex polypeptide 5)
- SLC38A7 (solute carrier family 38 member 7)
- EDNRB (endothelin receptor type B)
- TMEM144 (transmembrane protein 144)
- TRPM3 (transient receptor potential cation channel subfamily M member 3)
- TGM2 (transglutaminase 2)
- IFI44L (interferon induced protein 44 like)
- SIGLEC7 (sialic acid binding Ig like lectin 7)
- ITPK1 (inositol-tetrakisphosphate 1-kinase)
- TAFAZZIN (tafazzin, phospholipid-lysophospholipid transacylase)
- DENR (density regulated re-initiation and release factor)
- OGFRL1 (opioid growth factor receptor like 1)
- HS3ST3A1 (heparan sulfate-glucosamine 3-sulfotransferase 3A1)
- BICD1 (BICD cargo adaptor 1)
- KDM4C (lysine demethylase 4C)
- MTMR2 (myotubularin related protein 2)
- ADRA2B (adrenoceptor alpha 2B)
- GLP2R (glucagon like peptide 2 receptor)
- CYP1A2 (cytochrome P450 family 1 subfamily A member 2)
- AGK (acylglycerol kinase)
- BTBD2 (BTB domain containing 2)
- MAP2K2 (mitogen-activated protein kinase kinase 2)
- LGI1 (leucine rich glioma inactivated 1)
- MNAT1 (MNAT1 component of CDK activating kinase)
- TRAPPC3 (trafficking protein particle complex subunit 3)
- AK2 (adenylate kinase 2)
- PCNX1 (pecanex 1)
- TADA3 (transcriptional adaptor 3)
- PTK2B (protein tyrosine kinase 2 beta)
- CYP2E1 (cytochrome P450 family 2 subfamily E member 1)
- TPI1 (triosephosphate isomerase 1)
- CASP10 (caspase 10)
- CLIP1 (CAP-Gly domain containing linker protein 1)
- CCDC59 (coiled-coil domain containing 59)
- TBC1D1 (TBC1 domain family member 1)
- PLS3 (plastin 3)
- SLC22A1 (solute carrier family 22 member 1)
- CREB3L1 (cAMP responsive element binding protein 3 like 1)
- ABCD3 (ATP binding cassette subfamily D member 3)
- DPM2 (dolichyl-phosphate mannosyltransferase subunit 2, regulatory)
- ENTREP3 (endosomal transmembrane epsin interactor 3)
- AK5 (adenylate kinase 5)
- CPOX (coproporphyrinogen oxidase)
- SYDE1 (synapse defective Rho GTPase activating protein 1)

Down-regulated or lower (57):
ABCA2, ACSBG1, ADD3, AKR1B1, ALX3, ANKRA2, AOX1, ARL1, ARMC9, ASMTL, ATG12, BAIAP2, BBS4, BLOC1S1, BOP1, C2, CAPRIN1, CARMIL1, CCL11, CCND3, CD164, CEP135, CEP85, CHAT, CHMP1B,
CHPF2, CHRNG, CNPY2, CTRB2, DDX18, DPYSL4, DYNLL1, FAM149B1, FSTL3, GOLGB1, GOSR1, GP9, HNRNPH2, HS3ST1, HTR5A, LAMP5, LPGAT1, NCAPD2, NCK2, NPR2, NRF1, NRTN, PRPF18, RAB27A, RASGRF1,
RPIA, SESN1, SH3BP5, SPEN, TIMM9, TNFRSF4, UBE3C

Gene list: CPC006 NCIH596 6H-sirolimus-10.0
